# CPC006 HCC515 24H-px12-30.0

Organism: Homo sapiens
Source: Enrichr library LINCS L1000 Chem Pert
Set type: genes differentially expressed after treatment with a drug or compound
Resource: https://clue.io/

Up-regulated or higher (19):
CDHR1, PNOC, CSNK1A1, DIMT1, AIMP2, PDIA3, BAHCC1, OXCT1, FAM120A, TFDP1, COPS8, ANKRD27, FAM234B, ISL1, DAXX, RPN1, PWP1, CAPZB, PRUNE1

Down-regulated or lower (30):
- KLHL22 (kelch like family member 22)
- ZYX (zyxin)
- TRAPPC6A (trafficking protein particle complex subunit 6A)
- PMAIP1 (phorbol-12-myristate-13-acetate-induced protein 1)
- ARHGDIA (Rho GDP dissociation inhibitor alpha)
- WWC2 (WW and C2 domain containing 2)
- B3GNT3 (UDP-GlcNAc:betaGal beta-1,3-N-acetylglucosaminyltransferase 3)
- FLJ42627 (uncharacterized LOC645644)
- CALU (calumenin)
- BEX4 (brain expressed X-linked 4)
- GRN (granulin precursor)
- AKT1 (AKT serine/threonine kinase 1)
- IQGAP1 (IQ motif containing GTPase activating protein 1)
- MSX1 (msh homeobox 1)
- APRT (adenine phosphoribosyltransferase)
- ANK2 (ankyrin 2)
- GABBR2 (gamma-aminobutyric acid type B receptor subunit 2)
- IGFBP1 (insulin like growth factor binding protein 1)
- CDKN2D (cyclin dependent kinase inhibitor 2D)
- HUS1 (HUS1 checkpoint clamp component)
- LDAH (lipid droplet associated hydrolase)
- CCKBR (cholecystokinin B receptor)
- ASAP2 (ArfGAP with SH3 domain, ankyrin repeat and PH domain 2)
- ZSCAN12 (zinc finger and SCAN domain containing 12)
- RETREG2 (reticulophagy regulator family member 2)
- COLGALT2 (collagen beta(1-O)galactosyltransferase 2)
- ADAMTS7 (ADAM metallopeptidase with thrombospondin type 1 motif 7)
- GPR161 (G protein-coupled receptor 161)
- BAIAP2 (BAR/IMD domain containing adaptor protein 2)
- GPRASP3 (G protein-coupled receptor associated sorting protein family member 3)
